Clofarabine
Homo sapiens, Enrichr library LINCS L1000 Chem Pert Consensus Sigs

Set type: genes differentially expressed after treatment with a drug or compound
Resource: https://maayanlab.cloud/sigcom-lincs/#/Download

Up-regulated or higher (246):
DUSP5, NUP58, MUC5B, CCL20, FHL2, ECM1, PTS, FOSL1, IER3, CYB5R1, MOXD1, SDC4, DHRS2, TMBIM1, IRF9, ISG20, JUNB, RFC2, PMEPA1, RAB5IF, TUBA4A, BLNK, KRT16, NR4A2, DONSON,
SPRR3, AREG, KRT13, FAS, SESN1, AMIGO2, AGR2, ACTA2, CD55, MAL, EPS8L2, GCH1, RHOD, TFPI2, AKR1B10, ALDH1A3, TRIM22, SMCO4, FXYD3, PLK2, PHLDA2, DGKA, SDC1, PER1, SAT1,
SCNN1A, MX1, CD52, EPHA2, CALML3, POLR2L, CEACAM6, GPR87, NPY, FLRT3, CDKN1A, SEMA3B, GADD45A, SPRR2B, NAT1, EMP1, CXCL2, SLPI, EGR2, F2RL1, DDB2, CDC25A, PHLDA3, TRIM29, LAMB3,
ATP6V1D, MYL6B, CAMK2N1, PLXNB2, TNFRSF12A, MAFF, ABAT, PLEK2, TLE4, GALE, GJA1, FHL1, TIMM8B, DUSP11, CADM1, S100A14, RELB, PLAT, GPRC5A, CXCL13, FOSB, HBEGF, TACSTD2, IL13RA2, TIGAR,
PSMB8, PLK3, SIK1, F3, GSTP1, TP53I3, EGR3, TJP2, PERP, GSTM3, PPP1R3C, IFI27, IFT25, TUFT1, LIF, APOBEC3G, NR4A1, SCEL, ETS2, SEL1L3, S100A8, TNFRSF10B, BLCAP, CLEC2B, TAX1BP3,
CLTB, PLAU, UPP1, ABLIM1, CSTA, TMEM106C, BTG3, SERPINE1, MLLT11, KRT14, ID1, LIMA1, SPATA20, ADAMTS1, KRT17, BMP2, NNMT, FOSL2, PKP1, DDT, HLA-B, AEN, CSRP1, CES2, DUSP14,
SH3TC1, INPP1, CD69, GSS, ZWINT, CCN1, CDK2, CCN2, TYMS, LARP6, BIRC3, ZBED2, KRT5, PMAIP1, LIG1, KLK10, ZNF185, IL18, SC5D, ZMAT3, MYH10, MYBL2, SPRR1A, FRMD4B, CXCL1,
NDUFB1, MXRA5, RRM2, PPIF, EGR1, GCHFR, SFN, ARG2, PLS3, TSPAN8, CXCL8, LIMK2, ATF3, GPX3, TGFA, KRT6A, IL1A, PXMP2, GPX1, ITGB4, P3H2, DKK3, TIPARP, NKX3-1, CENPU,
GSDME, FDXR, TST, RPS27L, NBL1, FAM111A, CCP110, PTP4A1, ETHE1, PCLAF, RGS2, TSPAN1, GEM, MICALL1, DTL, TOB1, BTG2, COL14A1, KRT6B, RRM1, POLD4, ZDHHC11, MSRB2, FUCA1, ORMDL2,
PDGFA, COCH, S100A2, CD9, PIDD1, TNFAIP3, CCNE2, PTGS2, SPRR1B, AMOTL2, SLC20A1, DUOX2, ABCC3, DUSP1, SERPINB5, ANXA3, GDF15, LCN2, C7, CLDN1, SERPINE2

Down-regulated or lower (239):
ABCC4, ABCG2, ADD3, AGAP1, AHNAK, AK4, ALAS2, ALPL, ANGPT2, ANKRD10, ANP32A, ARHGAP11A, ARID1A, ASCL1, ASPM, AURKA, BAG3, BUB1, C2CD5, CADPS2, CANX, CARM1, CARMIL1, CCNB1, CCNF,
CDC20, CDC42EP4, CDCA3, CDKAL1, CDKN1B, CENPE, CENPF, CGA, CHD7, CHN1, CLC, CLDN8, CP, CPT1A, CRABP1, CRABP2, CRYZ, DAXX, DEPDC1, DLGAP5, E2F5, ECPAS, EHMT2, EIF3E, EIF3H,
EIF4B, ELANE, EMC2, EMP3, ENPP2, EPCAM, FABP1, FAR2, FAXDC2, FBL, FCER1G, FUBP1, FXR1, FZD2, G3BP1, GABRP, GAL, GLUL, GPM6B, GPRC5B, GRIA2, GSTA1, HBD, HDAC6, HEATR1,
HEPH, HEY1, HEY2, HMG20B, HMGA1, HMGB2, HMMR, HMOX1, HNMT, HNRNPA2B1, HNRNPM, HNRNPR, HSP90AA1, HSP90AB1, HSPA1A, HSPA6, HSPA8, HSPD1, HSPE1, IMPA2, INSIG1, INSM1, INTS8, ITPR2, JARID2,
KDM3A, KDM3B, KIF14, KIF18A, KIF20A, KIF23, KPNA2, KPNA6, KRAS, KRT19, L1TD1, LAMA4, LARP1, LBR, LDB2, LEPR, LIN28A, LMNB1, LY6E, MAGEA12, MAGEA3, MAGEA6, MAP2K6, MARCKS, MCTP1,
MECOM, MPZL1, MRPL19, MRPS28, MS4A3, MSX1, MTDH, MXI1, MYCN, MYLIP, NANOG, NARF, NBEA, NDC80, NDUFV2, NEK2, NES, NFATC3, NLGN1, NOTCH3, NQO1, NR2F6, NRXN1, NTRK2, NXT2,
OLFM1, PBK, PBX1, PCBP1, PCOLCE2, PGK1, PHIP, PIAS1, PIK3C2B, PIK3CB, PIMREG, PIP4K2A, PIR, PLCB1, PLIN2, PLK1, PLPP3, PLPPR1, PMP22, PODXL, POGLUT1, POLG2, POLR3G, PPP1CC, PPP2R5C,
PRKCA, PSRC1, PTCH1, PTGES3, PTP4A2, PTPN2, PTPRZ1, PUF60, RAD21, RALBP1, RAP2A, RARRES1, RBM6, RBMX, RBPJ, RESF1, RMND1, RPL14, S100B, SATB2, SCD, SCG3, SCGB1D2, SCRG1, SEC62,
SEH1L, SELENBP1, SEMA4C, SEPHS1, SINHCAF, SLC29A2, SLC30A10, SSBP3, ST6GAL1, ST8SIA1, TARP, TBL1X, TBL1XR1, TDP2, TFPI, TGFBR3, TIMP4, TMT1A, TNNT1, TRIM2, TRIM28, TRIM44, TSEN2, TSPAN7, TTK,
UBE2S, UBR5, UBTF, UGT8, VAT1, XPO7, YES1, YWHAE, YWHAZ, ZC3HAV1, ZCCHC14, ZMYND8, ZNF124, ZSCAN31
